Gene list: CPC012 HA1E 6H-BRD-K82837433-10.0
Species: Homo sapiens
Database: Enrichr library LINCS L1000 Chem Pert
Set type: genes differentially expressed after treatment with a drug or compound
Resource: https://clue.io/

Up-regulated or higher (102):
LOC145678, RREB1, TCF3, JPT2, CHCHD7, SOD2, KDM4C, OSBPL7, WWC2, SRC, UBR7, PHKA1, ACSL1, TNFRSF11B, FBLN2, SPINK2, ITGB3BP, PRNP, PTPRC, PSG3, PGAM1, CPD, IL15, HTR2C, USP15,
GNL2, MOCS2, DYRK2, SEC63, PPP1R14B, RFPL2, KBTBD11, ITPR1, PRPF18, APOOL, GRN, SERPINA6, INTS9, PATJ, HTR3A, NCR1, FLJ42627, ADH5, IL13RA1, CYP1A2, ENDOU, PTMA, LEPR, CAPG, INO80B,
NPHP4, TCP11L1, KAT8, WASHC3, ITCH, DNASE1L2, BIRC2, ARHGAP19, FGFR3, OGFOD1, COCH, AHCYL2, PLSCR2, GTF2H3, CEP104, AFF1, P2RY2, PRX, XIST, NKAPD1, SFRP1, CAST, MPZL1, HUS1, IDUA,
ZNF821, POU3F2, CXCR4, IDH3A, WSB1, ATP6V0E1, KIR2DS5, HAVCR1, P2RY14, CEP76, RPA1, ATXN3, NPEPL1, IL27RA, PDK3, LGI1, DNMT1, ERO1A, KIF22, IFT74, KCND3, PITPNM1, HUNK, SLC30A10, CDH3,
ABCA4, REEP4

Down-regulated or lower (53):
- ADCY2 (adenylate cyclase 2)
- AICDA (activation induced cytidine deaminase)
- AIMP2 (aminoacyl tRNA synthetase complex interacting multifunctional protein 2)
- AP1M2 (adaptor related protein complex 1 subunit mu 2)
- APRT (adenine phosphoribosyltransferase)
- ASB1 (ankyrin repeat and SOCS box containing 1)
- ATF7IP (activating transcription factor 7 interacting protein)
- ATXN7L1 (ataxin 7 like 1)
- BABAM2 (BRISC and BRCA1 A complex member 2)
- BEND5 (BEN domain containing 5)
- BTC (betacellulin)
- CACNB1 (calcium voltage-gated channel auxiliary subunit beta 1)
- CALM1 (calmodulin 1)
- CAPRIN1 (cell cycle associated protein 1)
- CASP3 (caspase 3)
- CCNF (cyclin F)
- CCNH (cyclin H)
- CD86 (CD86 molecule)
- CEACAM5 (CEA cell adhesion molecule 5)
- CEP135 (centrosomal protein 135)
- CHD3 (chromodomain helicase DNA binding protein 3)
- CIB2 (calcium and integrin binding family member 2)
- CLOCK (clock circadian regulator)
- COL8A1 (collagen type VIII alpha 1 chain)
- CPNE6 (copine 6)
- CTAGE11P (CTAGE family member 11, pseudogene)
- DDR1 (discoidin domain receptor tyrosine kinase 1)
- DDX3X (DEAD-box helicase 3 X-linked)
- DHRS2 (dehydrogenase/reductase 2)
- DNASE1L1 (deoxyribonuclease 1 like 1)
- DPT (dermatopontin)
- DSCR4 (Down syndrome critical region 4)
- DYRK1B (dual specificity tyrosine phosphorylation regulated kinase 1B)
- EGFR (epidermal growth factor receptor)
- EIF4A1 (eukaryotic translation initiation factor 4A1)
- EXT1 (exostosin glycosyltransferase 1)
- FAM234B (family with sequence similarity 234 member B)
- FBXL6 (F-box and leucine rich repeat protein 6)
- GFPT1 (glutamine--fructose-6-phosphate transaminase 1)
- GYG2 (glycogenin 2)
- HLA-DRA (major histocompatibility complex, class II, DR alpha)
- HMGCS1 (3-hydroxy-3-methylglutaryl-CoA synthase 1)
- HNRNPH2 (heterogeneous nuclear ribonucleoprotein H2)
- MAPKAPK2 (MAPK activated protein kinase 2)
- MELK (maternal embryonic leucine zipper kinase)
- NUP133 (nucleoporin 133)
- NUS1P3 (NUS1 pseudogene 3)
- OPLAH (5-oxoprolinase, ATP-hydrolysing)
- PPP2R3C (protein phosphatase 2 regulatory subunit B''gamma)
- PTGS1 (prostaglandin-endoperoxide synthase 1)
- RECK (reversion inducing cysteine rich protein with kazal motifs)
- SKIC2 (SKI2 subunit of superkiller complex)
- TP53BP1 (tumor protein p53 binding protein 1)
